Gene set: Ferulic acid GSE23610 mcf7:463
Species: Homo sapiens
Database: Enrichr library MCF7 Perturbations from GEO
Study: GSE23610
Set type: genes differentially expressed in MCF7 cells after a perturbation
Resource: http://www.ncbi.nlm.nih.gov/geo/

Up-regulated or higher (325):
ACKR3, ACTB, ACTG1, ACTR2, ADNP, AKR1C1, AKR1C3, ALDH9A1, ALYREF, AMIGO2, ANK3, ANKRD17, AP1G1, AP1S1, AP3D1, ARL6IP5, ARMCX1, ARPC1A, ARPC1B, ATIC, ATOSA, ATP2B1, ATP5F1B, ATP5ME, ATP5MG,
ATP5MK, ATP5PF, ATP6V1G1, ATP8B2, ATP9A, B2M, BATF, BCLAF1, BEX3, BLVRB, BOLA2, BTG1, C19orf33, CAPZA2, CBX3, CCND1, CD164, CD63, CD9, CDIPT, CDK5RAP3, CDK7, CERS2, CHCHD2, CHD4,
CHMP2A, CHST15, CKS2, CLIC1, CNOT11, COX14, COX7A2L, COX7B, COXFA4, CRISP3, CRYBG1, CSTB, CTNNB1, CTSA, CYC1, CYFIP1, DAZAP2, DCAF6, DCTN6, DDB2, DDIT4, DDX24, DDX3X, DLG5, DNAJC1,
DNMT1, DSP, DYNLT1, EEF1A1P9, EFNA1, EIF4G1, EIF5, ELF1, ENO1, EPB41L4A-AS1, EPRS1, ERMP1, ETFA, EZR, FAM120A, FBXL16, FOXA1, FOXO3, FTH1, FTL, FXYD3, GABARAPL2, GATA3-AS1, GATD3, GHITM,
GID8, GLUD1, GNB1, GNS, GPNMB, GRB14, GRHL2, GRN, GSR, GTF2IP1, GULP1, H1-2, H2AC19, H2BC12L, H3-3B, HACD3, HEATR6, HEXB, HILPDA, HNRNPA3, HNRNPDL, HNRNPH2, HNRNPK, HSBP1, HSPA1B,
ID1, ID2, ID3, IDI1, IER2, IFI27, IFI30, IFI6, IFIT1, IGF2R, INHBB, INSIG1, IRF2BP2, ISG15, JUP, KDM3B, KDM5B, KMT2E, KRT19, KYNU, LAMP1, LAMTOR1, LAMTOR4, LDAF1, LGALS3,
LMNB1, LOC100507625, LPCAT1, LTAP1, MALAT1, MBD4, ME1, METRNL, MGAT4B, MGST1, MIF, MRPL53, MRPS21, MSMO1, MT-CO1, MT-ND4, MTCH1, MTMR4, MYH10, MYO1B, MYO5C, MYO6, MYOF, MZT2B, NBPF11,
NBPF14, NCKAP1, NCOA3, NDUFA1, NDUFS6, NEAT1, NET1, NEU1, NFKBIA, NOP53, NOTCH2NLA, NPC2, NUCB2, NUCKS1, NUFIP2, OAZ1, OST4, PABPC4, PAN3, PAPSS2, PARD3, PFDN4, PHACTR2, PIAS3, PJA2,
PLEKHF2, PLK2, POLR2J2, PPIC, PPP3CA, PRDX6, PREX1, PSAP, PSMA4, PSMC2, PSMC3, PTPRK, PTTG1IP, RAB12, RAB27B, RAB29, RAD21, RAN, RCN2, RHOA, RHOQ, ROBO1, RPL10A, RPL12, RPL13A,
RPL13AP6, RPL34, RPL35, RPL35A, RPL9, RPLP2, RPN2, RPS14P3, RPS16, RPS2, RPS20, RPS21, RPS25, RPS27L, RPS3, RPS3A, RPS6KB1, RPS8, RPS9, RRAGC, S100P, SCCPDH, SCD, SCRN1, SEC16A,
SEC61G, SELENOF, SELENOS, SEPHS2, SERINC5, SET, SETD1B, SETP4, SF3B1, SIDT1, SLC16A7, SLC25A6, SLC2A10, SLC38A1, SLC38A2, SLC6A14, SMS, SNHG19, SNHG6, SNHG8, SNRPG, SOD1, SON, SPINT2, SPTSSB,
SRP19, SRSF2, SRSF5, SRSF9, ST6GALNAC2, STAG2, SULF2, SYPL1, TCEAL1, TCEAL4, TCF25, TENT5A, TFPI, TFRC, TKT, TLE1, TM7SF2, TMA7, TMED2, TMEM14B, TMEM9, TMSB4X, TOMM7, TOP1, TP53INP1,
TPD52L1, TPT1, TRIM25, TRIM33, TRPS1, TSTD1, TTC3, TXN, TXNIP, UBC, UBL5, UBN1, UBXN4, UGT1A10, UQCRH, VAMP8, VDAC1, VPS28, WAC-AS1, WWC3, WWP1, YWHAZ, ZDHHC7, ZKSCAN1, ZNF217

Down-regulated or lower (275):
IMPDH2, PPP4C, DCXR, KRT10, POLR3GL, OS9, BZW2, CHTF8, EMC6, PSMD12, SF3B4, SH3BGRL3, RTRAF, SLC35A1, HMGN3, LOC728825, RPL23A, TXNDC12, APEX1, STRA13, PCLAF, ZBTB41, PKM, TIMP1, EIF3H,
UQCRC1, PHLDA1, CHSY1, GNAS, ERRFI1, CREG1, MTHFD2, HPRT1, CFL1, PHB2, LRP11, HMGN1, RAMAC, NPTN, RPL7L1, SLC25A5, ANXA2, TMEM14A, ADRM1, MYADM, H1-0, TMEM123, DCTN3, MMADHC, HNRNPC,
VPS52, AP2M1, RPL21, RPL6, KRT80, RPL32, MICU2, TRIM16, ARL6IP1, ITGAV, MARCKSL1, LDOC1, WDR82, PARK7, PDLIM1, YWHAG, PEBP1, SLC25A3, SH3BP5, XPOT, PTGES3, GSTM3, EFR3A, ATP5PD, ATF4,
SEC31A, IRF2BPL, RPL29, AMZ2, EIF1, RPL3, HSP90AB1, PFN2, KDELR1, MRPL3, DDX21, CAP1, ATOX1, TUBA1C, YWHAQ, COPE, RND3, AKT1, FZD6, CD81, RAB10, TRIR, ODC1, EEF1A2, MT-ATP6,
S100A11, TUBB3, PRR11, KPNA2, CD55, TFF1, KARS1, PRDX4, TMEM14C, PPDPF, GARS1, H2BC12, RACGAP1, LXN, S100A10, CALR, HLA-A, GGH, NAP1L1, TSPYL4, ZFR, ITM2B, RRM2, RPS18, SNX3,
CDK2AP1, GDI1, DYNLL1, UBE2NL, CEP15, NIPSNAP3A, TSPAN13, RPL41, HMGB1, HSPA5, TAF7, EIF3E, RTL8C, NDUFA8, SCP2, SRP9, RPL7A, FTH1P5, MDH2, UBA52, PTTG1, CIAO2A, CCT5, MATR3, PMEPA1,
PKD1P1, UBA1, RPS27A, RPL8, PRKAR1A, USP11, SELENOW, CSRP1, EEIG2, CDKN1B, HMGB2, SLC7A5, ATP6AP1, PRMT6, CYP1B1, NDUFB11, NDFIP1, COX7A2, NHP2, GPRC5A, GNG5, MT2A, TRMT5, TAGLN2, MORF4L1,
BANF1, DDX5, TRIM28, RPS4X, IER3, MREG, EEF1G, LDHA, UBE2A, TARS1, PRR13, YBX1, TMEM258, SPCS1, TSPYL1, HIF1A, FAU, TMBIM6, UFD1, CYP1A1, H3P6, DDX39B, HSP90AA1, GCH1, TUBA1B,
RPL24, HSPB1, CRABP2, NDUFC2, DPM1, MRFAP1, MAGOH, CAPNS1, CBX1, SH3BGRL, GLRX5, RPL22, RPL26, RPS26, RBM4, MORF4, LY6E, MEPCE, RPLP0, ACTR3, PCNA, TNFRSF21, EEF1B2, RPS13, RPL17,
NOP58, PLOD3, ATRAID, ALDH1A3, SRP14, PABPC1, PDCD10, MDK, CYCS, BASP1, IFITM2, RPL28, GAPDH, GPI, IFITM3, NARS1, EIF2S2, SKA2, GNB2, FAM217B, ANXA5, HNRNPA1P10, S100A16, TMSB10, MAL2,
PDZD11, PGAM1, ARPC3, BCAS2, UBB, TSG101, NHERF1, SLC16A14, GNPNAT1, FIBP, MRPL33, ANXA2P2, NDUFA12, RNF11, PFN1, MRPL49, RAB25, CBX4, TPI1, CS, MYL12A, EIF4A1, CCN5, KRT8, ATP5F1C
